Organism: Homo sapiens
Source: Harmonizome dataset Tahoe Therapeutics Tahoe 100M Perturbation Atlas
Set type: drug perturbation
Association: gene-drug perturbation associations by differential expression of gene following drug perturbation
Measurement: gene expression by RNA-seq

Increased expression (100):
- COL5A2 (collagen type V alpha 2 chain)
- AGTPBP1 (ATP/GTP binding carboxypeptidase 1)
- PM20D1 (peptidase M20 domain containing 1)
- MAP7 (microtubule associated protein 7)
- DGKD (diacylglycerol kinase delta)
- PDE3A (phosphodiesterase 3A)
- PDE10A (phosphodiesterase 10A)
- HERC4 (HECT and RLD domain containing E3 ubiquitin protein ligase 4)
- GBE1 (1,4-alpha-glucan branching enzyme 1)
- PDLIM5 (PDZ and LIM domain 5)
- WARS1 (tryptophanyl-tRNA synthetase 1)
- RABGEF1 (RAB guanine nucleotide exchange factor 1)
- DST (dystonin)
- CTIF (cap binding complex dependent translation initiation factor)
- SPTBN1 (spectrin beta, non-erythrocytic 1)
- OLFML2A (olfactomedin like 2A)
- PALLD (palladin, cytoskeletal associated protein)
- CD55 (CD55 molecule (Cromer blood group))
- ATP2B1 (ATPase plasma membrane Ca2+ transporting 1)
- XYLT1 (xylosyltransferase 1)
- EXT1 (exostosin glycosyltransferase 1)
- HNRNPA1 (heterogeneous nuclear ribonucleoprotein A1)
- PCDH15 (protocadherin related 15)
- FLNA (filamin A)
- SMAD2 (SMAD family member 2)
- TMTC2 (transmembrane O-mannosyltransferase targeting cadherins 2)
- NFX1 (nuclear transcription factor, X-box binding 1)
- HSP90B1 (heat shock protein 90 beta family member 1)
- COL8A1 (collagen type VIII alpha 1 chain)
- MPP2 (MAGUK p55 scaffold protein 2)
- CACNA2D3 (calcium voltage-gated channel auxiliary subunit alpha2delta 3)
- LGALS3 (galectin 3)
- FLRT2 (fibronectin leucine rich transmembrane protein 2)
- SPTAN1 (spectrin alpha, non-erythrocytic 1)
- DNER (delta/notch like EGF repeat containing)
- RBMS3 (RNA binding motif single stranded interacting protein 3)
- P3H2 (prolyl 3-hydroxylase 2)
- CREB3L2 (cAMP responsive element binding protein 3 like 2)
- ATXN1 (ataxin 1)
- NCOR2 (nuclear receptor corepressor 2)
- OXSR1 (oxidative stress responsive kinase 1)
- KLF4 (KLF transcription factor 4)
- KRT19 (keratin 19)
- MYOF (myoferlin)
- ANK3 (ankyrin 3)
- ZFHX3 (zinc finger homeobox 3)
- NHS (NHS actin remodeling regulator)
- ABLIM1 (actin binding LIM protein 1)
- ANTXR1 (ANTXR cell adhesion molecule 1)
- P4HB (prolyl 4-hydroxylase subunit beta)
- PPP1R15A (protein phosphatase 1 regulatory subunit 15A)
- CTNNA1 (catenin alpha 1)
- L1CAM (L1 cell adhesion molecule)
- KYNU (kynureninase)
- AUTS2 (activator of transcription and developmental regulator AUTS2)
- IGF1R (insulin like growth factor 1 receptor)
- TNFAIP3 (TNF alpha induced protein 3)
- CHL1 (cell adhesion molecule L1 like)
- LRRFIP1 (LRR binding FLII interacting protein 1)
- ESYT2 (extended synaptotagmin 2)
- CHSY3 (chondroitin sulfate synthase 3)
- INTS6 (integrator complex subunit 6)
- EFNA1 (ephrin A1)
- GALNT2 (polypeptide N-acetylgalactosaminyltransferase 2)
- SDK1 (sidekick cell adhesion molecule 1)
- PRR5L (proline rich 5 like)
- FRY (FRY microtubule binding protein)
- PRELID2 (PRELI domain containing 2)
- ZSWIM6 (zinc finger SWIM-type containing 6)
- LSAMP (limbic system associated membrane protein)
- TBXT (T-box transcription factor T)
- PDIA4 (protein disulfide isomerase family A member 4)
- MARCHF1 (membrane associated ring-CH-type finger 1)
- DLGAP4 (DLG associated protein 4)
- RHOB (ras homolog family member B)
- RHOA (ras homolog family member A)
- ARHGEF10 (Rho guanine nucleotide exchange factor 10)
- NOL3 (nucleolar protein 3)
- PLOD2 (procollagen-lysine,2-oxoglutarate 5-dioxygenase 2)
- ADGRD1 (adhesion G protein-coupled receptor D1)
- ZEB2 (zinc finger E-box binding homeobox 2)
- CLU (clusterin)
- NTN4 (netrin 4)
- NRXN3 (neurexin 3)
- MYO10 (myosin X)
- EPHA5 (EPH receptor A5)
- NBEAL1 (neurobeachin like 1)
- BNIP3L (BCL2 interacting protein 3 like)
- SLC44A1 (solute carrier family 44 member 1)
- OGDH (oxoglutarate dehydrogenase)
- IQGAP1 (IQ motif containing GTPase activating protein 1)
- HDAC4 (histone deacetylase 4)
- EZR (ezrin)
- IRS2 (insulin receptor substrate 2)
- EGFR (epidermal growth factor receptor)
- TENM2 (teneurin transmembrane protein 2)
- DISP1 (dispatched RND transporter family member 1)
- RAPH1 (Ras association (RalGDS/AF-6) and pleckstrin homology domains 1)
- SOX9 (SRY-box transcription factor 9)
- PRKN (parkin RBR E3 ubiquitin protein ligase)

Decreased expression (100):
EFNA5, GDA, FTL, NAMPT, NRCAM, CDH11, SPOCK1, PSD3, SEMA3A, CYP1B1, TXNRD1, TFPI2, CXCL8, ADAMTS6, GAPDH, NPAS2, RPL37A, CDH13, NALF1, TMSB10, EPB41L3, RPS24, DOCK4, DCBLD2, TM4SF1,
PCBP3, GRAMD1B, RPS6, RPL26, PTMA, RPS12, RPL35A, PTPN12, TPT1, COL4A5, RPLP1, PITPNC1, HSPA5, RTN4, RPL31, TNPO1, HSPD1, SERPINE2, MAML3, MDM2, RPS27A, RPS19, RPS3, CTSC, RPL12,
RPLP2, PRRC2C, RPL23, TFPI, NAP1L1, RPS29, HSP90AB1, AKR1C1, RTN1, STC1, RPL9, SMYD3, RPL37, GLIS3, RPS8, RPL7A, RPS25, ASPH, RPL36, RPL11, RASSF8, RBM39, CNOT2, SRGAP1, RPL19,
NUCKS1, RPL36A, VDAC1, BMERB1, EIF5B, MCL1, SLC25A37, ENAH, EIF1, SLC25A5, COL4A6, ITGB1, RPS14, GOLGA4, RPL34, SLC7A11, RPL13A, FNDC3A, RACK1, RPS21, ANKRD28, TAF1D, SLC38A2, RPLP0, TBC1D8

Set: Elimusertib hydrochloride_NCI-H460
Elimusertib hydrochloride perturbation in NCI-H460 cell line (Tahoe Therapeutics)
